# LJP008 HT29 24H-KU-55933-10

Organism: Homo sapiens
Source: Enrichr library LINCS L1000 Chem Pert
Set type: genes differentially expressed after treatment with a drug or compound
Resource: https://clue.io/

Up-regulated or higher (32):
AKR1C3, AQP3, CBR1, CD24, CD55, CD58, CLEC11A, CYP1B1, DDX3Y, EGR1, F13A1, GDF15, GOLM1, GPX2, HERC6, HMOX1, IFI44L, IFITM1, KDM5D, MFAP5, NUPR1, PBXIP1, PCSK5, PLAAT3, RAB29,
RPS4Y1, SCD, SFRP4, SPINK1, SQSTM1, TKT, TST

Down-regulated or lower (28):
PDGFD, MTA1, POSTN, PCDH9, ARHGAP29, TFPI2, SPARC, WNT5A, G0S2, EMP2, GRIA2, SPRY1, CXCL9, NR3C1, AZGP1, PEG10, PXMP2, GNG11, XIST, CD93, ID1, RGS2, STUB1, ITM2A, GJA1,
LEF1, SPRY4, FOS
